Organism: Homo sapiens
Source: Harmonizome dataset NIBR DRUG-seq U2OS MoA Box Gene Expression Profiles
Set type: drug perturbation
Association: gene-drug perturbation associations by differential expression of gene following drug perturbation
Measurement: gene expression by RNA-seq

Increased expression (5):
ITM2C, RPS2, RHOG, FTH1, FTL

Decreased expression (4):
HDAC5, APOBEC3B, RPS3, ATOX1

Gene list: AA-81-IB40_1uM
Dose=1uM, 3-amino-N-[3-(4-aminopiperidin-1-yl)pyridin-2-yl]-6-[3-(trifluoromethoxy)pyridin-2-yl]pyrazine-2-carboxamide, Kinase inhibitors;PKC inhibitor targeting PRKCA, PRKCQ, PRKCB, PRKCD, PRKCE (Novartis, 118873207)
Link: https://pubchem.ncbi.nlm.nih.gov/compound/118873207
